Organism: Homo sapiens
Source: Harmonizome dataset NIBR DRUG-seq U2OS MoA Box Gene Expression Profiles
Set type: drug perturbation
Association: gene-drug perturbation associations by differential expression of gene following drug perturbation
Measurement: gene expression by RNA-seq

Increased expression (5):
ARF6 DMD TIMP1 CDC20 MT2A

Decreased expression (1):
- TPM1 (tropomyosin 1)

Gene list: BD-44-FH87_1uM
Dose=1uM, Dicyclomine, Muscarinic M1 Antagonists targeting CHRM1 (Novartis, 3042)
Link: https://pubchem.ncbi.nlm.nih.gov/compound/3042
